Gene set: Lin28 Affect Embryonic Lung GSE122919 3
Species: Mus musculus
Database: Enrichr library RNAseq Automatic GEO Signatures Mouse
Study: GSE122919
Set type: genes differentially expressed between conditions of a GEO RNA-seq study

Up-regulated or higher (250):
2900026A02Rik, 4930523C07Rik, AA986860, Ace, Actn4, Adamts17, Adamts2, Adamtsl2, Adamtsl4, Adgrf5, Adrb2, Aff1, Agt, Akr1c14, Aldh2, Ank, Anxa11, Anxa3, Apoe, Aqp1, Arhgap22, Arhgef26, Arhgef3, Arl4c, Atp11a,
Atp1b1, Atxn1, B4galt5, Bach1, Baiap2l1, Btg3, C3, C6, C7, Calcoco1, Capg, Ccdc120, Cd9, Cdkn1a, Cds1, Chmp4c, Cited2, Cldn3, Cldn4, Cldn5, Cmtm4, Cnksr1, Cp, Creb3l2, Crim1,
Crip2, Cry2, Cryab, Csrp1, Cxcl16, Cyp2s1, Cystm1, Dcxr, Dhrs3, Diaph1, Dkk3, Dpep1, Dpt, Dusp1, Dusp3, Efna1, Eln, Emp2, Enpp2, Entrep1, Nbl1, Epb41l4b, Epha2, Eps8l2, Errfi1,
Etv3, Eya2, Ezr, F11r, F2r, F3, Fbln5, Flcn, Fmo2, Fn1, Fosl2, Foxo3, Frat2, Fxyd5, Gde1, Glul, Gm13889, Gm29216, Gpihbp1, Gprc5a, Gpx3, Gramd2a, Gsn, Gstm1, H1f2,
Heca, Herpud1, Hpcal1, Hsd17b11, Icam1, Ier3, Ifitm1, Igfbp6, Igfbp7, Irs2, Itga3, Jun, Kank2, Kcnk1, Kctd10, Klf13, Klf15, Klf2, Klf4, Klf6, Klf9, Krt18, Krt19, Krt7, Krt8,
Krtap17-1, Lamc3, Lgals3, LHFP, Limch1, Lmna, Ly6c1, Mab21l4, Mafk, Mcam, Mcl1, Mef2d, Mras, Msln, mt-Nd5, mt-Nd6, Mtmr12, Myh14, Ndst1, Nectin2, Nfkbia, Nherf2, Nhsl3, Niban2, Npnt,
Nrbp2, Nupr1, Oplah, Orai1, Pakap, Pard6b, Per1, Pfkfb2, Pgam2, Phactr1, Pitpnm3, Piwil4, Plaur, Plekhb2, Plekhf2, Pon1, Ppp1r2, Mbp, Prkab1, Proser2, Prx, Ptpn21, Pmp22, Tns1, Rab11fip1,
Rabac1, Rabgef1, Ralbp1, Rasgef1b, Rassf2, Rfx2, Rgcc, Rin2, Rin3, Ripk4, RP23-74O12.8, RP24-560O24.2, Rras, Rtl8a, S100a1, S100a10, S100a6, S100g, S1pr1, Scd1, Scgb1a1, Scnn1a, Scnn1b, Scnn1g, Sec14l4,
Selenbp1, Sema7a, Serinc3, Serpinb6b, Serping1, Sfn, Sft2d2, Sgk1, Shb, Sik1, Slc10a6, Slc1a5, Slc37a1, Slco2a1, Sparc, Spock2, Spon1, Spry1, Spsb1, Stat3, Susd6, Synpo, Tacstd2, Tef, Tent5b,
Tfcp2l1, Tgm2, Timp3, Tinagl1, Tmbim1, Tmem176a, Tppp3, Trim16, Trp53inp1, Tsc22d3, Tspan2, Tuft1, Txnip, Ucp2, Upk1b, Usp12, Vamp8, Wbp2, Wdr45, Wwtr1, Ypel3, Zfp385a, Zfp516, Zfp703, Zyx

Down-regulated or lower (250):
Cdc25a, Hspd1, Ints8, Baz1b, Zfp454, Flrt2, Vash2, Tacc3, Rad51, Smarcad1, Dnmt1, Brca1, Ung, Ube2c, Hnrnpa1, Cbx1, Gm3752, Pole2, Vars1, H2az1, Cdca7, Pimreg, Gm2427, Sbk1, Cep192,
Gmnn, Ncapg, Ctps1, Nup43, Ncapg2, Mki67, Gpc2, Mcm5, Rfc1, Ilf3, Pabpc4, Emilin3, Ccl21f, Ccne1, Phf6, Cenpn, Cand2, Hmgb1, Tbx1, Gpc6, Skp2, Aire, Rrm2, Cbx3, Trim28,
Hells, Pclaf, Cyp51, Stmn1, Hmga2, Smyd5, Nasp, Ranbp1, Shcbp1, Ttk, Incenp, Rrm1, Top2a, Gm15772, Abce1, Gnl3, Gtse1, Mcm3, Srm, Rbmxl1, Sqle, Mad2l1, Cbx2, Mcm7, B4galnt4,
Donson, Knl1, Ptcd3, Recql4, Zwilch, Smarcc1, Tipin, Slbp, Hirip3, Mcm2, Serbp1, Nkain1, Gm44503, Kif2c, Nup37, Rabggtb, Dkc1, Aurka, Fanci, Oaf, Pitrm1, Foxl1, Syce2, Ccl11, HIST1H2AP,
Aspm, Dhcr24, Dna2, Gm13461, Ncapd2, Hnrnpab, Nup35, Cdca2, Ndufs6b, Gm10039, GM20390, Stab2, Wdhd1, Pprc1, Rps19-ps6, G3bp1, Vcan, Ipo5, Msh6, Cpsf6, Nucks1, Sgo1, Ddx11, Xrcc6, Xpo5,
Cdc7, Ska2, Sall2, Rbl1, Mettl16, Trip13, BC055324, Blm, Noc3l, Igdcc4, Cdt1, Foxred2, Msi1, Dscc1, Npm1, Gm5835, Gm21992, Kntc1, Lmnb1, Clspn, Ccna2, Rfc5, Tead2, Exo1, Ezh2,
Nop56, Bzw2, Pfas, Zbtb12, Nde1, Gart, Gli1, Cad, Depdc1a, Srsf7, Uhrf1, Ceacam2, Ccnb1, Ccne2, Cdc6, Atic, Ckap2, Smc4, Pole, Nsd2, Lrrn3, Pth1r, Fbln7, Plppr3, Anln,
Gm26920, Rad54l, Ercc6l, Sncaip, Mdk, Epha7, Chek1, Hspe1, Zfp146, Pola1, Ran, Bloc1s2-ps, Cip2a, Gins1, Tk1, Adamts18, Nutf2-ps1, Rad54b, Rbm12b2, Birc5, Capn6, Epha8, Mcm4, Kif15, Dctd,
Tyms, Rcor2, Arnt2, Dctpp1, Bub1b, Cep68, Nup205, Topbp1, Atad2, Gm8203, Eif4a-ps4, Kif22, Espl1, Lig1, Mcm6, Nop58, Fmod, Nmral1, Jpt2, Gm10340, Prim1, Fignl1, Cse1l, Igfbp2, Sgo2a,
Cenph, Timeless, B3galt5, Dut, Kif20b, Smc2, Sec61bl, Hnrnpr, Srsf3, Dtl, Dtymk, Rpl12, Eme1, Gemin5, Ncaph, Suv39h2, Bub1, Cdca7l, Kpna2rt, Asf1b, Col11a1, Chaf1a, Noc2l, Tubb5, Slitrk6
